Supraorbital Mesenchyme Som Emm GSE128379 1
Mus musculus, Enrichr library RNAseq Automatic GEO Signatures Mouse

Study: GSE128379
Set type: genes differentially expressed between conditions of a GEO RNA-seq study

Up-regulated or higher (250):
2410002F23Rik, 2810408A11Rik, 9430015G10Rik, Adamts17, Adamts20, Adh5, Alx1, Ankrd13b, Ano8, Apba2, Apex1, Arhgap33, Atat1, Atxn7l2, Auts2, AW551984, B4galnt4, Bcat1, Bcl11a, Bcl7a, Bex2, Bmper, Boc, Cacna1h, Cadm4,
Cand2, Capn6, Cbr1, Ccl21a, Ccnd1, Cdca3, Cdca7, Cdk2ap1, Cdk4, Cenpv, Cep131, Chaf1b, Ciz1, Clspn, Col25a1, Col28a1, Cplx2, Cyp26b1, Cyth2, Dclk2, Dctpp1, Ddx39b, Dkc1, Dlx5, Dlx6,
Dna2, Dnajc9, Doc2b, Dpysl4, Dut, Dzip1, Ebf4, Egfl6, Ehmt2, Elovl2, En1, Ephb3, Epop, Ewsr1, Eya1, Ezh2, Fbf1, Fbl, Fbxl19, Fgf10, Fgfr2, Fkbp4, Fkbp5, Foxd3, Foxl2,
Foxred2, Gabre, Gap43, Gfra2, Gjc1, Gli1, Glis1, Gm3005, Gm8113, Gng4, Gpc2, Gpc4, Gpr17, Grem2, Gsta4, Gtf2f1, H2ax, H2az1, H2az2, Hdac5, Hhip, Hirip3, Hmga1, Hmgb2, Hnrnpa0,
Hnrnpa2b1, Hnrnpdl, Hnrnph3, Igfbp3, Igfbp5, Igsf9, Ilf2, Ip6k2, Irx5, Ivns1abp, Kat6b, Lef1, Litaf, Lix1, Lsm3, Fez1, Macroh2a1, Macroh2a2, Mad2l2, Ebf3, Mcm10, Mcm5, Mcm7, Mex3b, Mgat5b,
Mid1, Mif, Mns1, Mpped2, Mrto4, Msi1, Mta1, Mybbp1a, Mycl, Nasp, Net1, Nfatc4, Nhp2, Nmral1, Nob1, Noc2l, Myc, Nolc1, Nop56, Ntf3, Nucleolin, Olig2, Osr2, Pa2g4, Panx3,
Pax1, Pcna, Pdlim4, Pdzd4, Penk, Phgdh, Pitx2, Plppr3, Pole, Pou3f3, Ppil1, Prdx6, Prim1, Prmt1, Psat1, Psrc1, Ptma, Ptn, Rbmx, Rcc2, Rcor2, Recql4, Rflnb, Ripk3, Rnf122,
Rnf144a, Rrm2, Rsl1d1, Rspo3, Runx1, Runx3, Sall2, Sbk1, Scara3, Sema6a, Septin3, Serinc2, Serpine2, Sh3bp1, Shank1, Shc2, Shmt1, Six2, Slc29a4, Slc2a4, Slc9a5, Smarca2, Smarcd1, Smarce1, Sms,
Smyd2, Snrpd3, Snrpf, Sobp, Sox10, Sox11, Sox6, Sp9, Spock1, Spon1, Stip1, Stmn1, Stmn2, Tbx15, Tcf3, Tcf7l2, Tcof1, Tead2, Tfap4, Tk1, Tmem131l, Tmem132a, Tmem151b, Tmem44, Tox,
Tspan11, Tub, Twist2, Tyms, Umps, Unc119, Usf1, Vars1, Vgll3, Vldlr, Vps72, Wbp1, Wdr86, Xndc1, Xrcc3, Ybx2, Zbtb12, Zcwpw1, Zfhx2, Zfp219, Zfp503, Zfp692, Zfp821, Zmiz2, Znrf1

Down-regulated or lower (250):
Msx2, Plxna4, Wnt6, Npr3, Nexn, Naglu, Col5a2, Hs3st1, Adra2a, Colec12, Crim1, Glipr2, Tgfb2, Cp, Plxnc1, Cx3cr1, Adcy1, Col1a2, Msx1, Reep5, Enpp1, Slitrk5, Cfh, Zic1, Adam12,
Npr1, Actg2, Apod, Ctsb, Ezr, Adamts15, Ctsk, Ctsc, Sparc, Pld2, Fbn1, Zic3, Egflam, Ccdc80, Lrrk1, Plat, Slc22a23, Col5a3, Lmx1b, Foxc1, Tafa5, Htra1, Phldb2, Tm4sf1, A2m,
Stard8, Pdlim2, Cpt1a, F13a1, Pmp22, Wls, Epha3, Arpc5, Cdc42bpa, Coch, Cnn1, Endod1, Frzb, Myl9, Dag1, Spp1, Gas6, Veph1, Brinp1, Arl4a, Sema3c, Entpd1, Tinagl1, Stbd1, Stat6,
Csf1r, Calb2, Rcan2, Zfp185, Angptl2, Epha7, Rgl1, Wnt2b, Sptbn1, Spon2, Unc5c, Esyt1, Cyria, Rcsd1, Sipa1l2, Mturn, Unc13b, Arhgap20, Lrrk2, Lamp1, Dpep1, Wipi1, Scube3, Pdpn, St3gal5,
Grk5, Col8a2, Lum, Emilin1, Efnb1, Tcn2, Col4a5, Nid1, Vcl, Mkx, Myl12a, Myadm, Itgb1, Nab1, Sfrp1, Ccbe1, Hspb8, Col4a6, Sardh, Ehbp1l1, Apoe, Man1c1, Sdc2, Pros1, Trim9,
Tgfb1i1, Ehd4, Slc40a1, Crtap, Nipal4, Pdxk, Serinc3, Stab1, Zic4, Anxa3, Serping1, Nckap1l, Kank4, Aebp1, Map6, Sorbs1, Nr2f2, Gatm, Sned1, Fmod, Csdc2, Capn1, Tgm2, Rnase4, Tril,
Csf1, C2cd2, Akap12, Gpx7, Thbs1, Fndc3b, Camk4, Spock3, Trpv2, Dpysl3, Dkk2, Slc38a4, Tusc3, Steap3, Rprm, Col1a1, Tmem37, Tmem123, Fads3, Pdlim5, Sh3glb1, Dnah8, Tbx18, Il6st, Nptn,
Parp12, Tubb6, Col11a1, Zfpm2, Grn, Adgre5, Laptm5, Slc16a12, Emcn, Aqp1, Tagln, Lgmn, Fcgrt, Ptx3, Vwa5a, Fzd10, Ptgis, Rgs8, Tpm1, Tdrd7, Adam19, Nes, Loxl1, Ube2ql1, Plekha2,
Tnmd, Tenm2, Acta2, Man2a1, Lrrc15, Pear1, Rigi, Slc2a13, Adamts16, C1qb, Lama2, Syndig1, Cdh10, Bgn, Pcdh7, Dkk3, Efnb2, Cpz, Col3a1, Cdon, Nr3c1, Pde3a, Cst3, Stk39, Mrc1,
Cpq, Crispld2, Prom1, Uaca, Cnn2, Dipk2a, Msrb3, Erlin2, Etl4, Col26a1, Lama1, Selenop, Tnik, C1qc, Gng12, Slc41a3, Slc7a8, Loxl2, Ccn4, Snx7, Sort1, Igfbp2, Fam114a1, B3gnt9, Lyn
